Gene set: IRAK1 knockdown 96h HEPG2
Species: Homo sapiens
Database: Enrichr library L1000 Kinase and GPCR Perturbations
Set type: genes differentially expressed after knockdown, knockout, mutation or overexpression of the named gene
Resource: https://clue.io/

Up-regulated or higher (300):
DELEC1, PDX1, IFNA10, APC2, SLC26A1, HR, QPCTL, MAU2, SIX5, AGAP2, MAGIX, DGCR2, OR7E87P, PRPF31, B3GALT5, ANKRD40CL, RPL18, SLC9A3, BCL2, TTTY2, BMP10, TNR, RAE1, CFTR, ATG4B,
SCAP, ZNF471, SFI1, TRPC5, CRTC1, LCOR, SIGLEC8, BMP3, ZNF79, ERAP1, HHLA2, TTLL4, PDGFB, VPS33A, TAS2R14, LRRC3, TEF, CROCCP3, DNAH9, MAPK11, WNT2B, ADCY10, FKBP6, PCDHGA11, GJC2,
PRX, CBX8, ADAMTS7, HAUS5, GALR2, PSG11, CALCR, SLC9A2, ASIC3, AP4E1, ASMTL-AS1, MCM3AP, ZNF550, MUSK, TRMT44, GPR4, ZNF549, NDUFAF5, PCSK6, NAG18, BCAT2, CPLANE2, HCG4B, SAFB, PKD2L2,
NR2F6, EMX1, ANKRD36BP2, GUCY2F, SLC7A4, URB1, SHBG, HS6ST1, GLRA3, SPAM1, OTOF, ZZEF1, NDOR1, GPR135, TEX13A, PDZD7, SARDH, PDE6A, HCRT, PYY, MSL3, GNAT1, TRPC7, SLC4A5, TP73,
OR7C1, CHRNB4, SNRNP70, EDA, BNC1, TREH, MC3R, OR2J2, NPY4R, SEC14L4, H2AC15, PDCD1, ANKMY1, HOXB8, TMEM59L, NPHP4, TP53AIP1, OR2F2, IGH, KIAA0087, LOC100130741, OR7E24, PRKAR1B, KCNQ4, KCNV2,
SMNDC1, HSD3B1, HIC1, LPAL2, CCDC134, SLC25A30, LFNG, MTHFSD, BMP8B, VPS50, R3HCC1L, TBX1, NPVF, PDE1B, CHRD, LOC100507164, MTNR1A, AKAP8L, HAND2, TAFAZZIN, TOP3A, UNC93A, CFAP410, PLP2, NCOR2,
MCF2, ADAMTSL2, DKFZP434A062, MAPK8IP3, CAPN11, TEX261, TAF11, CLSPN, CRYBG2, SPATA6L, PARP11, MC2R, MLLT1, ZNF224, LBX1, GJB5, ADAP1, PHLDB1, INSL6, KAZN, ARSD, CHRNA4, GPR50, IKBKG, CEP290,
FLJ20712, GTPBP1, MAML3, KAT2A, NFKB2, MMP17, PDPK1, RUNX1, MYH15, PAF1, CASS4, CDH20, NECTIN1, HSD3B2, NOVA2, LTK, GNG13, IQSEC3, CAPN10, ZNF780B, RAX, NEUROG3, CYB561, MYO7B, WHRN,
HEYL, JAK3, KRTAP5-9, CNGB1, OR7A17, OSBPL7, MGAT3, KCNJ5, TRMT9B, LOC100506571, KNL1, ASIP, FCGR1A, SPICE1, HINFP, CACNA1B, DNM2, TUT1, ZNF142, NMBR, ACADS, OR3A2, PRKN, POU6F1, LINC02249,
SPTBN4, MED31, ZNF335, GRIP1, FAM224A, SAA3P, TBX10, CDH9, PNLIPRP2, SMG7-AS1, SRRT, CHRNE, CFAP43, NPHP1, SCAND2P, PSKH1, CDK10, FLJ11292, LTB4R2, ZNF205-AS1, TAF6L, FAM182B, PSORS1C1, IQCE, LPCAT3,
BPNT1, CACNA1G, CD5, FBXO41, GPR68, POU2F2, ZFTRAF1, ZBTB14, TNXB, S1PR5, DRD3, TNFRSF4, C1orf159, ERN1, TOP3B, PAX3, UBE2D2, LCAT, FLJ11710, CPSF4, SSTR4, TULP1, ZNF749, KRTAP4-7, MYO1A,
GPR25, SMG9, ADGRB1, SLC35A3, RNASEL, FAM186A, MAPK4, CRYBB2P1, NXPH4, NR5A1, LOC647070, THRA, SH3BP2, RGS6, CNOT4, ELK1, ST3GAL5, SHH, ATP2B3, ANKS1B, MARK2, PI4KB, CACNA1I, CEND1, OXT

Down-regulated or lower (300):
COLGALT2 CCDC87 RPL5 TNK1 TOMM20 PRAMEF11 ZEB1 RPS29 PES1 RPL41 SLC4A1AP TRMO RNF11 PPFIA2 ZNF143 NUP88 IL11 SNW1 UBC CHD9 ACBD3 SALL2 NUDT4 FAM120A USP49
TBL1Y EIF2B4 TUB DYNLRB1 USP24 CHRM2 GOSR1 NARS1 HIVEP3 ZFP37 LARGE1 SRC CHMP2B RPS13 DRC4 MTMR8 BTRC MYOZ3 PHC3 VCL CCN2 LSM5 FAM86C1P RPLP0 AIMP1
MED8 OR12D2 DHX8 HPS6 RANBP17 PACSIN3 RDH8 DDX28 ART1 LPP KIR2DS5 LINC00260 DNTTIP2 PCIF1 CCSER2 KCNJ6 TAL1 TUT4 KLF15 PKNOX2 STRN3 RARB SRP72 STRN SNX29
PAPPA2 RPL36A PSMB5 RSU1 ACKR2 CEP112 OR7A5 RPS2P45 STMN1 CAMKMT S100A13 OCLM RUSF1 AMOT RPL23A MED14 ZNF280A NEDD4 CAPZB KCNC4 FGF4 KLRG1 BCL9 ACSL6 NUP93
WDR1 PPARD SEC13 GAB1 STAG2 TUBG1 RPS24 RPS15A PTTG3P SUMO2 UGGT1 RPL13A SRRD CARD14 ABI2 MIER2 CAMSAP2 APC RPL19 C19orf53 TMA7 IER3 KSR1 ZNF609 ARNT
TM9SF3 IPO9 GEMIN6 TPT1 SLC38A7 ITGB5 SLC8A1 ABL2 SRSF1 PREX2 CCDC88A PSMG1 KIR2DL2 UTP25 PRKD1 HADHA IL17RC RPL34 PSME1 ARMCX4 EIPR1 SMAD9 SVIL DHRS7 RPS18
TOMM22 MAP2K2 OR10C1 BRAF OR1F1 RBMS2 PSMB6 ANXA7 BLVRA NPM1 GYPB EDA2R SLC5A4 CLTC PSMC1 RPL9 PIK3C3 TMEM238L NIPSNAP1 CCDC85B TXNRD2 MOSPD3 COPS6 FZD9 IFNA21
CCNT2 GOLGA1 WAPL EIF3A HEMK1 HBS1L RPS3A PUM2 RPS6 SMG8 CEBPZ N4BP2L1 MAPK13 TAP2 KNOP1 ADPRM ATP5MC2 UBB SIRPB1 TMEM186 C9orf78 PART1 TEX13B AKAP11 PARD3
TSSC4 SEC23IP RPS16 RPS27 STARD8 SGCD GDF15 RPS4X EIF4B PYGO1 LINC01963 KRTAP5-8 PRDM5 POP1 RNASEH2A RPS10 TUBB6 RPL27 CLUL1 TAAR3P AAK1 RPL17 NLRX1 BLOC1S1 YIPF6
LCMT2 NMRK2 CASQ1 UBOX5 NRDC MBTPS2 HFE OR6A2 MYCBP2 CAMSAP1 MRPS14 MYG1 VIPR2 CTR9 NUDT7 BRD7P3 SETD2 UQCRB HECW1 MTR FN1 PMF1 RPL7A ADAM19 TIMM10B
KIR3DX1 RBM26 PCBP1 CLOCK PSMB1 FKBP15 RSRC1 RPL39 RPL14 DOLK PRKCA RPS15 USP34 KLHL20 COX6C RPL30 EXOSC4 OPRM1 THOC5 PRR34 SSTR1 PDE11A NAV3 LIG3 EEF1G
RPS19 COMMD4 RASSF8 FBP2 SIRT3 NPRL3 GFPT1 RPLP1 URB2 KXD1 PRODH2 RRH YLPM1 PRKAA2 ACTG1 MEPE RAB1A DHX57 EXOSC2 ABRAXAS2 LRTM1 RPL32 FLT1 THTPA DNAJA4
